# CCNA2

Organism: Homo sapiens
Source: Harmonizome dataset CM4AI KOLF21J CRISPRi Gene Perturbation Atlas
Set type: gene perturbation
Association: gene-gene perturbation associations by differential expression of gene A following perturbation of gene B
Measurement: gene expression by RNA-seq

cyclin A2. The protein encoded by this gene belongs to the highly conserved cyclin family, whose members are characterized by a dramatic periodicity in protein abundance through the cell cycle. Cyclins function as regulators of CDK kinases. Different cyclins exhibit distinct expression and degradation patterns which contribute to the temporal coordination of each mitotic event. In contrast to cyclin A1, which is present only in germ cells, this cyclin is expressed in all tissues tested. This cyclin binds and activates CDC2 or CDK2 kinases, and thus promotes both cell cycle G1/S and G2/M transitions. [provided by RefSeq, Jul 2008] (NCBI Entrez Gene Database, 890)

Increased expression (280):
CRB2, SLC25A18, SERPINB11, HSPB8, ID4, SMKR1, FGD3, ANGPTL7, TIGD5, MUC19, MYH13, ZNF841, CALB2, LYST, NDST4, P2RY12, SIT1, SLC5A4, RAP1GAP, USP50, C22orf15, ALK, TTLL13, DRP2, SAXO1,
NRG4, KLHL10, NECAB2, PLIN4, SRL, TSSK3, SLC26A5, MYT1L, LRRTM2, ENPP3, GRHL1, SLC5A2, MYO7A, RASL10A, ADAMTS9, ADAMTS4, AKAP14, ZNF492, CTRL, SLC16A14, BTK, CA3, SFTPD, BAAT, ABCG4,
BSX, PTGER4, DENND6A, RPL3L, PCGF1, YY2, LRRIQ4, HIPK4, B3GNT6, NRROS, UBE2U, FLI1, NXPH3, CACNA1F, HGF, DPEP1, ECEL1, ERN2, MYBPC1, PLCH2, COL8A1, XKR9, NAGK, CC2D2B, KCNMB1,
PTGS1, KLHL34, TNS1-AS1, ACER1, PLN, ZNF225, CYP2C8, ANO3, TMPRSS9, TFF3, WDR64, NHLH1, ASB2, RASD2, ZNF440, MAGIX, MGAT4D, CNNM1, LINC02560, LOC124903233, RAMACL, H2AC1, TAFA1, ALKAL1, H4C2,
MINAR2, VPS35L, H2BC1, GOLGA6L7, LAT, ALX3, OSTN, GPSM3, PMP22, CALCR, DSG1, FOSL1, TSGA10IP, ACMSD, TRIM68, MAGEB1, C5orf58, IFIT1, PRB3, HYI, TAS2R31, RAET1E, ARHGAP6, NR1I3, CCDC102A,
GPR87, STARD6, SAMD15, PP2D1, MON1A, CCR9, PIWIL1, C6orf118, RUNX3, SH3TC2, OR2A14, NPNT, MEP1B, CPM, KLRB1, OXSM, JAKMIP3, FAM163A, KLF1, SLC52A1, FBP2, TMED4, CDH19, CDH12, CD248,
TRIM54, PCDHGA5, S100A14, KLHL6, OR9Q1, SMIM22, BMX, EBF1, NAIF1, TMEM132D, KCNK3, KCNK2, EFHC2, CLIC2, RFX8, SLC14A2, DQX1, CRHR1, LMOD2, TEX19, FLRT3, EFCC1, SLC25A34, ZNF658, TMEM253,
PCDHAC1, GBX1, WNT3, UNC5A, C22orf31, LIF, GJC2, GSDMA, IP6K3, DYNLT3, SFRP4, CNTD1, FAM135B, AP5Z1, CHRNA4, PTCH2, UTS2R, ITGA11, ARHGEF37, MXRA8, SMIM18, AGAP2, SIGLEC15, RAD9B, CPLX4,
TNMD, DNAH8, GPRC5A, GPRC5D, FAF1, PADI4, OR10G3, ADRA1A, ACAN, ZNF829, KCNH7, CD8A, GPR179, IL17C, C5orf47, TP53TG5, ETV7, ITIH6, NPB, PCDHGA12, ST8SIA5, METTL21C, HRC, ZNF487, RHOJ,
IRX1, SGK2, LAMP5, CYP2J2, POU3F3, ARMCX6, ACKR4, ZMYND12, FUT1, KANK4, FGF18, EPO, PLA2G4B, FCN3, ZFP69, NOS2, WFDC10A, ACSM1, CAMK1D, RFX7, STXBP5L, GMDS, TSPAN11, SLC16A3, DNAH1,
CALR, GALNT16, CLDN3, DTX2, KRI1, EMSY, STS, TAF15, DGLUCY, PKNOX2, HERC6, PAGR1, CAAP1, ZNF564, TBC1D5, MCTP1, SPC24, CELF2, ZSCAN2, GNG2, MRPL58, PTPN18, COMTD1, GNL3, NAV3,
PDE3B, WASHC5, PPFIA2, SLC38A5, EHHADH

Decreased expression (146):
- DDIT4 (DNA damage inducible transcript 4)
- HUS1 (HUS1 checkpoint clamp component)
- VPS16 (VPS16 core subunit of CORVET and HOPS complexes)
- SLC25A38 (solute carrier family 25 member 38)
- SLC26A3 (solute carrier family 26 member 3)
- TGFB2 (transforming growth factor beta 2)
- LBH (LBH regulator of Wnt signaling pathway)
- PIGB (phosphatidylinositol glycan anchor biosynthesis class B)
- MLEC (malectin)
- FN3K (fructosamine 3 kinase)
- REPS2 (RALBP1 associated Eps domain containing 2)
- SKIDA1 (SKI/DACH domain containing 1)
- PKD1L3 (polycystin 1 like 3, transient receptor potential channel interacting)
- TUT1 (terminal uridylyl transferase 1, U6 snRNA-specific)
- HEY2 (hes related family bHLH transcription factor with YRPW motif 2)
- SLC2A14 (solute carrier family 2 member 14)
- CENPT (centromere protein T)
- SENP7 (SUMO specific peptidase 7)
- DNAAF2 (dynein axonemal assembly factor 2)
- SLC2A12 (solute carrier family 2 member 12)
- TTC6 (tetratricopeptide repeat domain 6)
- BCAT2 (branched chain amino acid transaminase 2)
- TRIM47 (tripartite motif containing 47)
- MROH6 (maestro heat like repeat family member 6)
- FOXL2NB (FOXL2 neighbor)
- USP51 (ubiquitin specific peptidase 51)
- PITPNM1 (phosphatidylinositol transfer protein membrane associated 1)
- IZUMO1 (izumo sperm-oocyte fusion 1)
- NDUFV3 (NADH:ubiquinone oxidoreductase subunit V3)
- ACSL4 (acyl-CoA synthetase long chain family member 4)
- FMO5 (flavin containing dimethylaniline monoxygenase 5)
- KCNQ4 (potassium voltage-gated channel subfamily Q member 4)
- PUS10 (pseudouridine synthase 10)
- PDE4A (phosphodiesterase 4A)
- MARCHF1 (membrane associated ring-CH-type finger 1)
- BICRA (BRD4 interacting chromatin remodeling complex associated protein)
- H1-3 (H1.3 linker histone, cluster member)
- UNC80 (unc-80 subunit of NALCN channel complex)
- CDKL2 (cyclin dependent kinase like 2)
- NPIPB6 (nuclear pore complex interacting protein family member B6)
- ZNF280B (zinc finger protein 280B)
- VASH1 (vasohibin 1)
- ZNF777 (zinc finger protein 777)
- ZNF773 (zinc finger protein 773)
- FBXW12 (F-box and WD repeat domain containing 12)
- RPH3AL (rabphilin 3A like (without C2 domains))
- SEMA3G (semaphorin 3G)
- ERVH48-1 (endogenous retrovirus group 48 member 1, envelope)
- GLIPR1L1 (GLIPR1 like 1)
- PNMA8C (PNMA family member 8C)
- ICA1L (islet cell autoantigen 1 like)
- SERPINI2 (serpin family I member 2)
- ZFPM1 (zinc finger protein, FOG family member 1)
- ZKSCAN5 (zinc finger with KRAB and SCAN domains 5)
- PAQR6 (progestin and adipoQ receptor family member 6)
- SCML1 (Scm polycomb group protein like 1)
- SOWAHC (sosondowah ankyrin repeat domain family member C)
- AK8 (adenylate kinase 8)
- OPN1SW (opsin 1, short wave sensitive)
- NAP1L2 (nucleosome assembly protein 1 like 2)
- FES (FES proto-oncogene, tyrosine kinase)
- FRS3 (fibroblast growth factor receptor substrate 3)
- ELMOD3 (ELMO domain containing 3)
- PARP4 (poly(ADP-ribose) polymerase family member 4)
- RAB33B (RAB33B, member RAS oncogene family)
- GRM1 (glutamate metabotropic receptor 1)
- RDM1 (RAD52 motif containing 1)
- MOK (MOK protein kinase)
- LSM5 (LSM5 homolog, U6 small nuclear RNA and mRNA degradation associated)
- C2CD2L (C2CD2 like)
- PLAC1 (placenta associated 1)
- PMEL (premelanosome protein)
- PDE7A (phosphodiesterase 7A)
- ELOVL1 (ELOVL fatty acid elongase 1)
- GEMIN6 (gem nuclear organelle associated protein 6)
- EXOC4 (exocyst complex component 4)
- OSER1 (oxidative stress responsive serine rich 1)
- CRABP2 (cellular retinoic acid binding protein 2)
- ITFG2 (integrin alpha FG-GAP repeat containing 2)
- IGDCC4 (immunoglobulin superfamily DCC subclass member 4)
- KANSL2 (KAT8 regulatory NSL complex subunit 2)
- CROCC (ciliary rootlet coiled-coil, rootletin)
- TAF1D (TATA-box binding protein associated factor, RNA polymerase I subunit D)
- PSMC1 (proteasome 26S subunit, ATPase 1)
- GNG10 (G protein subunit gamma 10)
- CYRIB (CYFIP related Rac1 interactor B)
- DPF2 (double PHD fingers 2)
- CHMP4A (charged multivesicular body protein 4A)
- TRIM65 (tripartite motif containing 65)
- THUMPD1 (THUMP domain 1 NAT10 acetyltransferase adaptor)
- ENTPD4 (ectonucleoside triphosphate diphosphohydrolase 4)
- ZNF701 (zinc finger protein 701)
- GRK3 (G protein-coupled receptor kinase 3)
- WRAP73 (WD repeat containing, antisense to TP73)
- BICDL2 (BICD family like cargo adaptor 2)
- TUBA1B (tubulin alpha 1b)
- ZFYVE28 (zinc finger FYVE-type containing 28)
- KIF3B (kinesin family member 3B)
- SNTB1 (syntrophin beta 1)
- GNAZ (G protein subunit alpha z)
- ROBO3 (roundabout guidance receptor 3)
- CASKIN1 (CASK interacting protein 1)
- CRISPLD2 (cysteine rich secretory protein LCCL domain containing 2)
- DZIP1L (DAZ interacting zinc finger protein 1 like)
- ZNF343 (zinc finger protein 343)
- TNIP1 (TNFAIP3 interacting protein 1)
- TM6SF2 (transmembrane 6 superfamily member 2)
- GPR155 (G protein-coupled receptor 155)
- PMF1 (polyamine modulated factor 1)
- BTBD3 (BTB domain containing 3)
- ATP6V0C (ATPase H+ transporting V0 subunit c)
- HMGB1 (high mobility group box 1)
- HADH (hydroxyacyl-CoA dehydrogenase)
- H4C4 (H4 clustered histone 4)
- HRK (harakiri, BCL2 interacting protein)
- H3C8 (H3 clustered histone 8)
- DEF6 (DEF6 guanine nucleotide exchange factor)
- YJEFN3 (YjeF N-terminal domain containing 3)
- IFFO2 (intermediate filament family orphan 2)
- ERO1B (endoplasmic reticulum oxidoreductase 1 beta)
- RASSF1 (Ras association domain family member 1)
- BTBD6 (BTB domain containing 6)
- ACOT6 (acyl-CoA thioesterase 6)
- TRMT2A (tRNA methyltransferase 2A)
- TELO2 (telomere maintenance 2)
- CABP1 (calcium binding protein 1)
- ETNK2 (ethanolamine kinase 2)
- ALG14 (ALG14 UDP-N-acetylglucosaminyltransferase subunit)
- TXK (TXK tyrosine kinase)
- RNF19B (ring finger protein 19B)
- ZNF175 (zinc finger protein 175)
- MOCOS (molybdenum cofactor sulfurase)
- ZNF45 (zinc finger protein 45)
- RNPEPL1 (arginyl aminopeptidase like 1)
- GORAB (golgin, RAB6 interacting)
- HARS2 (histidyl-tRNA synthetase 2, mitochondrial)
- VCF1 (VCP nuclear cofactor family member 1)
- UBTF (upstream binding transcription factor)
- HK2 (hexokinase 2)
- JUND (JunD proto-oncogene, AP-1 transcription factor subunit)
- PLD2 (phospholipase D2)
- HOMER3 (homer scaffold protein 3)
- SNTB2 (syntrophin beta 2)
- SPPL2B (signal peptide peptidase like 2B)
- CD302 (CD302 molecule)
- RBM15B (RNA binding motif protein 15B)
